LJP006 HME1 3H-lapatinib-3.33
Homo sapiens, Enrichr library LINCS L1000 Chem Pert

Set type: genes differentially expressed after treatment with a drug or compound
Resource: https://clue.io/

Up-regulated or higher (53):
ABHD4 ADA ALDH6A1 ATF3 BCL6 BHLHE40 BLVRB CD14 CD24 CDC42BPA CDH1 CDH3 CDKN1C CLDN3 CTSK DEPP1 EDN1 EFNA1 FOLR1 FOXF1 GADD45A GADD45B GBP2 GDF15 H1-2
HES1 ICAM1 ID2 IRS2 KLF9 LAGE3 MAOA MECOM NEDD9 NFIL3 NFKBIA NUPR1 PCCB PFKM PIK3C2B RAD51C RGS5 RRAS SCD5 SOX4 SSBP2 TMEM176B TMEM47 TSC22D1 TSC22D3
VCAM1 XBP1 ZFP36

Down-regulated or lower (42):
ASPH, BAG3, BICD2, CCNE2, CCNF, CDC25A, CDCA4, CEMIP2, CRIP1, CRYM, DHRS2, DUSP6, FAS, FASTKD5, GLS, HMGA2, JMJD6, KRT23, KYNU, LCN2, LRP8, LY75, MAT2A, MED17, MMP9,
MTCL1, PDZK1IP1, PHLDA1, PIP, PNP, SERPINB2, SLC25A32, SLC7A11, SNAP25, SPP1, TFPI2, THBS1, TIPARP, TMC5, TSLIG3A, TUBB2A, TUBB6
